BRD-K01436366_XMD-1150_HS578T_3_h_1.11_um
Homo sapiens, Harmonizome dataset LINCS L1000 CMAP Signatures of Differentially Expressed Genes for Small Molecules

Set type: small molecule perturbation
Association: gene-small molecule associations by differential expression of gene following small molecule perturbation
Measurement: gene expression by L1000 assay

Increased expression (26):
RARRES1, GADD45B, PON3, COL11A1, HSPA1A, HSPA6, GALNT3, CD55, CYP26B1, CELF2, VNN1, ZFP36, HSPA8, CDKN1A, ASPN, ZIC1, SNHG32, CLDN3, CLEC2B, CTSK, 1060P11.3, FCGBP, ME1, APOC1, DCN,
H1-2

Decreased expression (30):
COL4A2 TNC SLC3A1 MME RGCC NTRK2 KCNJ15 HOXB7 SORBS2 LAMA3 GDF15 CXCL8 CCL5 DHRS3 PRPF4 CDC42EP3 SPINK1 GRB7 CCL2 GATA3 ENPP2 DACH1 HOXA10 CD36 CPA3
HOXB2 SPAG4 VWF KEAP1 TBL1X
